CPC014 HT29 6H-BRD-U73238814-10.0
Homo sapiens, Enrichr library LINCS L1000 Chem Pert

Set type: genes differentially expressed after treatment with a drug or compound
Resource: https://clue.io/

Up-regulated or higher (32):
AAGAB, ADCY9, ADSL, ANGPT2, APOE, BIN3, CCNA2, CD40, DCAF11, DHRS12, DNAJC9, DST, DYNC1LI2, FZD9, GFPT1, HMBS, HSPH1, ICAM3, IGHM, IL17RC, INF2, ING1, INTS9, MBNL2, NCR1,
NRG1, OXA1L, PKLR, PKP3, PLPBP, POLG2, PTK2B

Down-regulated or lower (76):
- ABCA6 (ATP binding cassette subfamily A member 6)
- ABCF1 (ATP binding cassette subfamily F member 1)
- ABLIM1 (actin binding LIM protein 1)
- AIF1 (allograft inflammatory factor 1)
- AIP (AHR interacting HSP90 co-chaperone)
- AKR1B1 (aldo-keto reductase family 1 member B)
- ALX3 (ALX homeobox 3)
- AMACR (alpha-methylacyl-CoA racemase)
- AOX1 (aldehyde oxidase 1)
- AQP1 (aquaporin 1 (Colton blood group))
- ARHGAP25 (Rho GTPase activating protein 25)
- ARHGAP33 (Rho GTPase activating protein 33)
- ATP2B1 (ATPase plasma membrane Ca2+ transporting 1)
- ATP2C1 (ATPase secretory pathway Ca2+ transporting 1)
- ATP5PO (ATP synthase peripheral stalk subunit OSCP)
- ATXN7L1 (ataxin 7 like 1)
- AURKA (aurora kinase A)
- BAHCC1 (BAH domain and coiled-coil containing 1)
- BATF (basic leucine zipper ATF-like transcription factor)
- BHLHE40 (basic helix-loop-helix family member e40)
- CA4 (carbonic anhydrase 4)
- CABIN1 (calcineurin binding protein 1)
- CARMIL1 (capping protein regulator and myosin 1 linker 1)
- CBFA2T2 (CBFA2/RUNX1 partner transcriptional co-repressor 2)
- CCL5 (C-C motif chemokine ligand 5)
- CCPG1 (cell cycle progression 1)
- CCR9 (C-C motif chemokine receptor 9)
- CDC40 (cell division cycle 40)
- CHMP6 (charged multivesicular body protein 6)
- CHN2 (chimerin 2)
- CLEC7A (C-type lectin domain containing 7A)
- CLPTM1 (CLPTM1 regulator of GABA type A receptor forward trafficking)
- COBLL1 (cordon-bleu WH2 repeat protein like 1)
- CPNE6 (copine 6)
- CPOX (coproporphyrinogen oxidase)
- CRIM1 (cysteine rich transmembrane BMP regulator 1)
- DDIT4 (DNA damage inducible transcript 4)
- DDX3X (DEAD-box helicase 3 X-linked)
- DHRS9 (dehydrogenase/reductase 9)
- DLGAP4 (DLG associated protein 4)
- DPP6 (dipeptidyl peptidase like 6)
- DRD3 (dopamine receptor D3)
- EDA (ectodysplasin A)
- EED (embryonic ectoderm development)
- EHMT1 (euchromatic histone lysine methyltransferase 1)
- EIF2B3 (eukaryotic translation initiation factor 2B subunit gamma)
- EIF5A (eukaryotic translation initiation factor 5A)
- EN1 (engrailed homeobox 1)
- FAM13A (family with sequence similarity 13 member A)
- FAM149B1 (family with sequence similarity 149 member B1)
- FAM153A (family with sequence similarity 153 member A)
- FBXO9 (F-box protein 9)
- FKBP4 (FKBP prolyl isomerase 4)
- FOXO1 (forkhead box O1)
- G3BP1 (G3BP stress granule assembly factor 1)
- GABRE (gamma-aminobutyric acid type A receptor subunit epsilon)
- GAD1 (glutamate decarboxylase 1)
- GMPPA (GDP-mannose pyrophosphorylase A)
- GNA11 (G protein subunit alpha 11)
- GZMA (granzyme A)
- H3C8 (H3 clustered histone 8)
- HCN2 (hyperpolarization activated cyclic nucleotide gated potassium and sodium channel 2)
- HDAC6 (histone deacetylase 6)
- HGFAC (HGF activator)
- HLA-DRA (major histocompatibility complex, class II, DR alpha)
- HNRNPAB (heterogeneous nuclear ribonucleoprotein A/B)
- IL4R (interleukin 4 receptor)
- LINC01565 (long independently transcribed non-coding RNA 1565)
- LPGAT1 (lysophosphatidylglycerol acyltransferase 1)
- MRPL19 (mitochondrial ribosomal protein L19)
- RFX5 (regulatory factor X5)
- SH3BP5 (SH3 domain binding protein 5)
- SMNDC1 (survival motor neuron domain containing 1)
- TCERG1 (transcription elongation regulator 1)
- TNIP1 (TNFAIP3 interacting protein 1)
- URI1 (URI1 prefoldin like chaperone)
